6hr tannic acid
Rattus norvegicus, Enrichr library TG GATES 2020

Set type: genes differentially expressed in rat or human cells and tissues after a compound
Resource: https://toxico.nibiohn.go.jp/english/

Genes (103):
Abtb3, Ackr3, Acy3, Adgrl1, Adora1, Adrm1, Agtrap, Anxa3, Aplp1, Armc9, Arrdc3, Asrgl1, Atl2, Bbs5, Bckdha, Bmpr2, Brcc3-ps7, Calcrl, Casp8, Ccnl2, Cep152, Chm, Chmp4c, Cpt1a, Cyp26b1,
Cyp4v3, Cyyr1, Dcn, Dimt1, Dnaaf10, Dpm1, Dram1, Dut, Ednrb, Elavl1, Enc1, Epb41, Ephx2, Eppk1, Farp2, Fntb, Gadd45a, Galnt4, Gpcpd1, Grtp1, Gucy1b1, Hamp, Hmgcr, Hnrnpa2b1, Hnrnpu,
Hsd17b7, Hycc2, Ifnar1, Ift81, Il1r1, Irak1bp1, Kmt2e, Large1, Lhfpl2, LOC100912031, LOC100912093, LOC102546992, LOC102555400, Masp2, Ms4a6a, Nav2, Nkiras1, Nos1ap, Otub2, Pabpn1, Parp4, Pcnx4, Pira2, Plscr1, Prmt2ip,
Prrc2c, Ptprf, Pwwp3a, R3hdm2, Rapgef4, Rbm39, Rbm5, Rgs2, Sgcb, Shank2, Slc1a2, Slc1a3, Snrnp48, Spag9, St8sia1, Strbp, Sv2b, Tbc1d23, Tfcp2, Tmx4, Tnrc6b, Trim23, Wdr89, Xiap, Zbtb20,
Zfhx4, Zfp207, Zfx
